# CPC014 MCF7 6H-l-6307-10.0

Organism: Homo sapiens
Source: Enrichr library LINCS L1000 Chem Pert
Set type: genes differentially expressed after treatment with a drug or compound
Resource: https://clue.io/

Up-regulated or higher (80):
HUS1 TDRD3 EDA NR0B2 DTX2 KNL1 IFNW1 PRPH BICD2 HNRNPA3 KIF22 PAM CD52 LMF2 CCND2 ACTL7A EIF3M ARHGAP19 NPY6RP HUNK ZNF512B PPP2R5D ANGPT2 ALG12 AAMDC
ATP5F1D OR1D2 CAD AGER CAPN10 TGFB2 DPF2 NR4A2 MAPRE3 HDC NKRF CYP1A2 POU3F2 CLCN4 C2orf68 PTMA EI24 ANK2 PATJ ZXDC C2orf72 GUF1 PAX4 DICER1 APOBEC3A
CBLL1 ASAP2 MLNR IDH2 CHD8 CUL5 COCH CLU CPA2 ENSA COPE LHCGR ITGB4 AP2B1 TM4SF1 ALPG AGRN CEP68 ZWILCH AMDHD2 ATP6V0A1 CACTIN CRISP1 DPT COX7C
ALDH3A2 MIA2 NR0B1 ALB EFR3B

Down-regulated or lower (106):
ACTB AGRP ANGPTL2 ANXA5 AOAH AQP3 ARG2 ARMC8 ARSB ASB1 ASIC2 ATP2C1 ATP5MJ ATP6AP2 ATP6V1D ATP8B4 BACH1 BAD BCAR3 BCL6 BSPRY BTG3 BZW1 C3 CACNB3
CD86 CDC6 CDKN1C CDV3 CEP131 CES3 CHAF1B CISD1 CMKLR1 CNIH1 CNOT4 COL4A6 COL5A1 CRYGC DAXX DEGS1 DNAAF1 DNAJA3 DNAJC1 EED EGFR EPHA3 ESRRA FAM149B1 FKBP15
FKBP4 FOXO4 FRAT1 FRAT2 GGTLC2 GIP GNPTAB GPATCH3 GPC4 GPR25 GPX7 GTF2A1 GUSBP11 HADHA HAMP HEBP1 HLTF HROB HTATSF1 ICAM3 IGFBP3 IGHM IL6ST IPO13 KHDC4
KIF14 KXD1 LDAH LIPA MAP3K4 MYL9 NFE2L2 NGRN NNT NREP NUP93 NUSAP1 PLOD2 PLP1 RALA RFC2 RFPL2 RFX1 RPN1 SCP2 SLC19A4P SLC29A1 SORBS3 SPAG7 STAT5B
SUB1 TFDP1 TMCO1 TSPAN3 TXNL4B ZNF586
